Nafamostat (mesylate)_RPMI-7951
Homo sapiens, Harmonizome dataset Tahoe Therapeutics Tahoe 100M Perturbation Atlas

Nafamostat (mesylate) perturbation in RPMI-7951 cell line (Tahoe Therapeutics)

Set type: drug perturbation
Association: gene-drug perturbation associations by differential expression of gene following drug perturbation
Measurement: gene expression by RNA-seq

Increased expression (100):
HSP90AB1 EGR1 ITPR1 RPL4 HLA-A TIMP3 B2M RAB7A SERPINE1 AKAP12 SP100 IGFBP3 MMP2 PPP1R15A BHLHE40 ETS1 ANGPTL4 IFI6 ABL2 JUN TGFBI TPM3 RBM39 TOP1 RPS2
COL5A1 KLF7 ZFP36L1 PALM2AKAP2 VEGFA WWTR1 RBM25 GRB10 BRD2 AEBP1 INHBA TLN1 PRRC2C ARIH1 RSAD2 SPARC FOSB HLA-B COL7A1 SET IFI44L ERRFI1 HDAC9 KDM5C FTH1
PARP14 TMEM178B LOC102724023 RPS12 NFATC2 FBXO32 EIF4G1 HSP90AA1 HNRNPDL ZNF292 IGFBP5 ECE1 GLS2 SLC6A6 OAS3 HPCAL1 ATF4 APLP2 RPS18 DCBLD2 RPL17-C18orf32 HMGN2 ZBTB38 EGLN1 PLEKHA4
SPOCK1 NFAT5 GFPT2 TJP1 NFE2L1 YBX1 MMAB MIDEAS PER1 SOX9 EIF5B MEF2A PNN IER2 CCNL1 HMGA2 HUWE1 NAV2 IFIT1 ABTB2 CERT1 DNAJC5 AHDC1 CADM1 SPAG9

Decreased expression (100):
FN1, GAPDH, VIM, HSPA5, NDRG1, MT2A, PGK1, COL1A2, STC1, PDIA3, LDHA, CD44, P4HA2, TMSB10, TFPI2, SETD5, PTPN14, CENPF, ITGB1, AHNAK, TPT1, RPLP1, RAB1A, RPS21, COPB2,
UBC, CDCP1, FNDC3B, FKBP1A, AP3B1, HNRNPA2B1, TPM4, MCTP2, IER3, RPS13, HIF1A, TMEM263, SEC31A, CXCL8, FTL, FBN1, RAD21, ZBTB20, S100A10, PKM, ZEB1, ASPH, RPL19, TRPC4AP, CAVIN1,
VDAC1, LMAN1, PPIB, CANX, POTEF, AFAP1, DLG1, EHD2, SLC25A36, RPS24, YWHAZ, COPB1, CTSB, LMNA, ADNP, TPM1, ANKRD28, RPL8, ARHGAP35, SERF2, MAP3K2, ZFAND3, SERPINE2, RPL11, NBEAL1,
RPLP2, DNAAF9, DEK, BBX, ANKRD17, RPS19, NUCKS1, ANXA2, PSD3, EXT1, ZNF609, ARHGAP12, CALU, CLIP4, WASF2, NBAS, HM13, KDM3A, TPX2, RPS29, THBS1, GNAS, RPS23, BCAT1, GOLGA4
